# Investigsting Nf-ĸb S80 Lps-Induced GSE120212 1

Organism: Homo sapiens
Source: Enrichr library RNAseq Automatic GEO Signatures Human
Set type: genes differentially expressed between conditions of a GEO RNA-seq study

Up-regulated or higher (250):
A2M, ABCB4, ABCC3, ABLIM3, ABTB1, ADAM9, ADAMTS15, ADCY8, ALDH7A1, ANKRD6, ANTXR1, AOPEP, ARL8A, ATP6V1C2, ATP6V1H, BCAN, BDH2, BEX4, BIN1, C5AR2, CA12, CACNA2D1, CADPS2, CALCOCO1, CAP1,
CCND1, CD109, CD164, CD22, CD36, CD46, CD52, CD53, CD81, CDC42BPB, CHRM3, CHSY3, CLIP1, CLMP, CNST, COL11A1, COL4A1, COL4A2, COL6A1, COL6A2, CRIP2, CRYBB1, CSTB, CTNNA1, CTSA,
CTSB, CTSC, CTSF, CTSL, CTSO, CTTNBP2NL, CYFIP1, DAPK2, DHRS7, DPEP1, DPYD, DUSP4, DYRK3, DYSF, EHBP1L1, EMP1, ENAH, EPS8, ERGIC1, ERMP1, ETS1, EXOC6B, FABP4, FAM110B, FAM135B,
FAT1, FBXW11, FCGBP, FERMT2, FGFRL1, FHL1, FMNL2, FNBP1L, FOLR2, FRAS1, FURIN, GAK, GALNT16, GALNT2, GGT1, GGT4P, GLMP, GNG12, GNS, GPC4, GRIP2, GSTO1, H1-2, H2BC12, H2BC12L,
H2BC21, H4C8, H4C9, HBEGF, HECA, HEXA, HFE, HSPA8P4, IGF2R, IGLON5, ITGA3, ITGAD, ITGAM, ITGB1, ITGB2, ITGB5, ITM2B, ITM2C, ITPR2, KCNIP1, KCNQ4, KCTD10, LAMC1, LAMP1, LIMS1,
LIPA, LMLN, LPL, LPP, LRP10, LRRC8A, MAML3, MANBA, MAP2K1, MAP7, MAP7D1, MBD5, MCM3AP, MELTF, MMP14, MMRN2, MPRIP, MRC1, MSR1, MXRA7, MYL12A, MYO1B, MYO1E, MYO6, NCK2,
NCS1, NIBAN2, NPDC1, NPHP3, NPTN, NQO1, NTRK1, OSBPL3, OSTM1, PAM, PAPSS1, PARVA, PCDH20, PCDHGA11, PCDHGA12, PCGF2, PCSK6, PDGFA, PEPD, PHC1, PHLDA1, PLEK2, PLXNA2, PLXNA3, POMGNT1,
POU4F2, PPFIBP1, PPM1L, PTMS, PTPN21, PTPRG, PUS10, RAMP1, RASAL3, RCAN1, RGL2, RGS1, RGS2, RHBDF2, RHOC, RNF141, RP1-34B20.21, RTL8C, RTN4, SCRN1, SECISBP2L, SERPINI1, SH3BGRL3, SH3D19, SHISA4,
SIAE, SLC26A11, SLC44A5, SMPD1, SNCG, SNX25, SORCS1, SOX4, SPARC, SPOCD1, SPP1, SPTAN1, STK10, SUMF1, TBATA, TBC1D16, TCEAL4, TGM2, THBS2, TIMP3, TLN1, TLR1, TMEM158, TMEM184C, TMEM255A,
TMTC2, TPBGL, TPM1, TRIM8, TSPAN4, TTYH3, TUT7, UBE2J1, ULBP2, UNC13B, UTRN, VAV3, VCL, VGLL4, VPS37B, WDR26, WHRN, WIPI1, ZBTB46, ZEB1, ZNF462, ZNF610, ZNF827, ZSCAN30, ZSWIM6

Down-regulated or lower (250):
ODF2, TPX2, LSM2, SKA1, TK1, INTS7, MDC1, NRM, CGREF1, PRR11, TUBA1B, BCL2L12, PLPPR3, HYAL3, HASPIN, MCM8, CHTF18, ESPL1, TIMELESS, LYZ, UQCC2, SNRPA, DCPS, RNASE2, ASF1B,
KCTD15, MELK, DUT, LILRA2, HAL, FMC1, ACTL6A, VRK1, LMNB2, UBE2S, POFUT4, SNRNP40, PFAS, ARL2, MYO7A, PCLAF, JPT1, ECH1, PNN, NSD2, CCDC34, DDX12P, ZNF331, EAF2, SMC1A,
MAP4K1, TRAP1, SSRP1, MRPL21, PDE7A, CLTCL1, CDCA8, CDCA3, CDKN3, ARMH1, DSG2, SPC25, C4orf46, CSTA, MPO, ESPN, MNDA, ALYREF, TRIP13, CCNB1, NUP205, CNTROB, NUDT1, ASRGL1, TOP2A,
GINS2, TMEM106C, MIR1915HG, NASP, NUCB2, GCAT, PRC1, KIF22, POLD3, RNASEH2A, AMY1C, TCF7, RAB44, GSTM3, RHNO1, ECI1, TESC, PKMYT1, LTK, RAD54L, EEF1A2, AZU1, RP11-673C5.1, TSHZ3, CCP110,
ALPK3, STMN1, ELANE, LRR1, NUF2, UBE2T, HLA-DPA1, RECQL4, PAQR8, HADHA, CCDC28B, CDC45, RCC1, ANP32B, POLQ, NUSAP1, LMNB1, DDX39A, RPIA, CENPV, CCHCR1, TROAP, RNASE3, FANCI, IQGAP3,
DUSP9, LIG1, SCUBE1, NAA38, POLE, CLGN, CDT1, FOXM1, HSH2D, EXOSC8, BRCA1, DACH1, GTSF1, HYLS1, BIRC5, DNMT1, BEX1, MRPS15, CD320, HMGB2, RIBC2, MCM2, KIF2C, ANKLE1, THBS4,
TYMS, PTTG1, FEN1, NCAPD2, NUP88, KCNK5, DCXR, TNPO3, MT1F, CKS1B, MCM7, H2AZ2, RAD51C, PLK4, WWC1, MCM5, PTENP1, CCNB2, NET1, TCF19, WDR62, APOBEC3B, DTYMK, TECR, POLA2,
SLC25A10, RNH1, DZANK1, NR1I2, SNRPC, CTPS2, C1QBP, C5, BUB1, DCAF12L1, FANCA, SUV39H1, E2F1, FANCD2, RUMY2, MAGED1, ST7, RUVBL1, AK2, FANCG, LILRB4, NUDT8, ZWINT, AURKB, RANBP1,
STOML2, H2AZ1, PRPF19, KIF4A, COPS6, AFF2, COPS3, MAGEA4, PNCK, HLA-DPB1, MPP2, CDKN2C, CFAP119, PLTP, VLDLR, PRTN3, UBE2C, PRKCB, POLD2, LAMP5, NCAPG2, HK3, VIT, SCML2, CENPM,
TOM1L1, TOP1MT, GABBR2, FCGR2B, RUVBL2, SNRPD1, PIK3CD, NCAPH, PHPT1, MDH2, STAR, RNASEH2B, TMOD1, C19orf38, SPAG5, EEF1A1P5, ST3GAL3, TCEAL2, CPSF4, CIT, ZNF723, RPA3, GGH, WDR41, DENND1A

Study: GSE120212
